Organism: Homo sapiens
Source: BioGRID ORCS
Library: GECKO v2 (CRISPRn, knockout, Cas9)
Format: Pool, negative selection
Genes scored: 216
Analysis: MaGeCK
Study: Ko T (2019), PMID 30844312

Hits (216):
MAD2L1 SOX10 MIR8086 MIR1299 DUX4L8 RPL3 MIR3929 MIR6859-1 RPS27 102464835 HAUS3 RPL23A RPLP0 SPDYE5 AGAP4 PDCD2 PSMB3 PHB2 TPI1 RPL13 NDUFB10 KATNB1 CPSF4 SRSF1 TRMT112
MIR1207 CAD MIR6511A4 GAPDH RACK1 RPL34 WASHC1 NBPF1 CCNA2 MIR663A POLR2D MIR8078 PCNA ELP3 NIP7 COPA LIPT1 RPL13A MRPL3 RPS15A 100616427 100302165 RPL4 TBCA POLR3K
102465752 POLR3H POLR2E 693151 NELFB RPS28 ST13 ZNG1A POLR3A PSMG1 PSMA6 RPL24 ISCA2 KPNB1 PSMG4 RABGGTB ATP6V0C RPL30 ALG14 POP5 RPA3 VPS28 FDX2 MIR663B SRSF7
SNRPD1 GINS1 BUD31 SNRPD3 SUPT6H ELP5 NRF1 NCMAP RPS11 ALG11 UFD1 MIR4516 SMC6 TOMM20 MYC NSMCE1 TP53TG3 NFS1 RPL17 MIR3180-4 RPL38 LSM2 EIF2B2 TBC1D3F SF3B1
RPL32 RPL14 GTF2E2 RPL37A YARS1 EIF5AL1 TSR1 ANAPC5 H2BC21 PRPF38A GTF2H5 CCDC28A-AS1 NOP58 MTHFD1 RPL18A RPS20 SNRPF MED8 PES1 POLR2I RPP38 RBMX TOMM22 MARS2 SPC24
SRSF3 ATP6V1B2 GINS4 MRPL36 ISCU MAD2L2 RPL10 CDC20 NLE1 PCGF1 100422970 GPX4 CEP97 ASH2L RPS24 EED PKD1 ACTG1 RPL21 VPS25 PROX2 BARD1 EMC6 DUT NDUFB9
EIF3J NXNL2 POLR2L NBPF9 RBM14 POLR1H PHAX RPS5 RFC5 SDHD POP7 SNRPC EIF3I NOC4L ARFRP1 MRPL34 CHEK1 RPL23 PSMD14 WDR74 METTL1 PTPMT1 WDR44 SPANXB1 DCLRE1C
PTPA RPS16 PCNT SMARCA5 PPP2CA SART3 RPL11 PPM1G RPL27A RIOK1 NOP16 PSMB4 PSMB1 CDK2 RPL7 IMP4 SLC25A26 KNL1 IARS1 MYBL2 SRSF2 RAD9A SRP54 MIR6859-2 SAP130
PDPK1 DHX9 HTRA2 PSMB2 PSTK SNRPA1 AK6 NIFK TP53RK DOLPP1 HUS1 ARMH3 OR4F16 CDK11B CRCP MIR483

Screen: Cell-essential genes in A-375
Cells: A-375 (Melanoma Cell Line)
Setup: Timecourse, 25 Days
Phenotype: cell proliferation
